Gene list: CPC012 A375 6H-spb02303-10.0
Species: Homo sapiens
Database: Enrichr library LINCS L1000 Chem Pert
Set type: genes differentially expressed after treatment with a drug or compound
Resource: https://clue.io/

Up-regulated or higher (77):
- ADCY2 (adenylate cyclase 2)
- PRCP (prolylcarboxypeptidase)
- RAP1GAP (RAP1 GTPase activating protein)
- GRN (granulin precursor)
- FOXG1 (forkhead box G1)
- CENPS (centromere protein S)
- CEP72 (centrosomal protein 72)
- CD3E (CD3 epsilon subunit of T-cell receptor complex)
- DYNC2LI1 (dynein cytoplasmic 2 light intermediate chain 1)
- CCDC144A (coiled-coil domain containing 144A)
- CTF1 (cardiotrophin 1)
- AASS (aminoadipate-semialdehyde synthase)
- FBXL12 (F-box and leucine rich repeat protein 12)
- PTK2B (protein tyrosine kinase 2 beta)
- UTP25 (UTP25 small subunit processome component)
- AP2S1 (adaptor related protein complex 2 subunit sigma 1)
- EPS8L2 (EPS8 signaling adaptor L2)
- CDC40 (cell division cycle 40)
- RNASET2 (ribonuclease T2)
- MNAT1 (MNAT1 component of CDK activating kinase)
- TCERG1 (transcription elongation regulator 1)
- AKT1 (AKT serine/threonine kinase 1)
- PAX4 (paired box 4)
- H2BC8 (H2B clustered histone 8)
- GTF2H3 (general transcription factor IIH subunit 3)
- CPD (carboxypeptidase D)
- FLJ42627 (uncharacterized LOC645644)
- C19orf53 (chromosome 19 open reading frame 53)
- ASIC2 (acid sensing ion channel subunit 2)
- FAIM (Fas apoptotic inhibitory molecule)
- SMNDC1 (survival motor neuron domain containing 1)
- ARHGAP35 (Rho GTPase activating protein 35)
- KCNJ3 (potassium inwardly rectifying channel subfamily J member 3)
- DCAF10 (DDB1 and CUL4 associated factor 10)
- HSD17B11 (hydroxysteroid 17-beta dehydrogenase 11)
- ASMT (acetylserotonin O-methyltransferase)
- ABCA4 (ATP binding cassette subfamily A member 4)
- DCAF11 (DDB1 and CUL4 associated factor 11)
- PLS1 (plastin 1)
- ADH5 (alcohol dehydrogenase 5 (class III), chi polypeptide)
- CBLL1 (Cbl proto-oncogene like 1)
- ERAL1 (Era like 12S mitochondrial rRNA chaperone 1)
- ARHGAP22 (Rho GTPase activating protein 22)
- IL27RA (interleukin 27 receptor subunit alpha)
- BTBD3 (BTB domain containing 3)
- C5 (complement C5)
- TANK (TRAF family member associated NFKB activator)
- BRAP (BRCA1 associated protein)
- TLCD3A (TLC domain containing 3A)
- HLF (HLF transcription factor, PAR bZIP family member)
- ARHGAP19 (Rho GTPase activating protein 19)
- C2CD5 (C2 calcium dependent domain containing 5)
- UBE2C (ubiquitin conjugating enzyme E2 C)
- CEP76 (centrosomal protein 76)
- ADSL (adenylosuccinate lyase)
- APC2 (APC regulator of Wnt signaling pathway 2)
- ENDOU (endonuclease, poly(U) specific)
- MIR9-1HG (MIR9-1 host gene)
- CDKN2D (cyclin dependent kinase inhibitor 2D)
- LIMCH1 (LIM and calponin homology domains 1)
- ARHGEF3 (Rho guanine nucleotide exchange factor 3)
- KIF5C (kinesin family member 5C)
- PAGR1 (PAXIP1 associated glutamate rich protein 1)
- UBQLN2 (ubiquilin 2)
- NKAPD1 (NKAP domain containing 1)
- HDAC6 (histone deacetylase 6)
- STIMATE (STIM activating enhancer)
- GADD45B (growth arrest and DNA damage inducible beta)
- BBS4 (Bardet-Biedl syndrome 4)
- NOSIP (nitric oxide synthase interacting protein)
- HEMK1 (HemK methyltransferase 1, mitochondrial release factors N(5)-glutamine)
- BIRC2 (baculoviral IAP repeat containing 2)
- PLCE1 (phospholipase C epsilon 1)
- COLGALT2 (collagen beta(1-O)galactosyltransferase 2)
- JUN (Jun proto-oncogene, AP-1 transcription factor subunit)
- C11orf71 (chromosome 11 open reading frame 71)
- GHR (growth hormone receptor)

Down-regulated or lower (34):
OR10J1 HSPH1 EGFR PHGDH ZNF586 ABCE1 OXCT1 PTPRJ FOXM1 ZNHIT3 GINS2 ABI2 APPBP2 ALDOA ZNHIT6 ZNF79 ZNHIT2 PVALB IGHM GINS3 GNA12 ATP6V1D BEX4 NPRL2 BSPRY
GRIN1 HFE ZNF783 COL11A2 MELK ZNF787 ZNF862 PVR CASP3
